Gene set: LJP005 HT29 24H-WZ-3105-0.37
Species: Homo sapiens
Database: Enrichr library LINCS L1000 Chem Pert
Set type: genes differentially expressed after treatment with a drug or compound
Resource: https://clue.io/

Up-regulated or higher (180):
ID2, ACKR3, MAFF, LOC100506935, EGR1, CXCL13, SGK1, WDR47, TMEM45A, CST3, ARPP19, CA4, SCGB2A1, LGALS3, KRT6B, ENPP2, HDAC9, ID3, CCN5, HMGN5, H3C10, GRB14, H2BC9, SMAD7, CDK5R1,
CLDN5, PLK2, TRIB2, PDE2A, VDAC1, TRIM36, GAD1, SPTLC2, TUBB2A, EMP1, MIR22HG, HSPA1A, GPNMB, JAG1, S100A8, ST6GALNAC2, MAP2K1, SRSF6, IER5, SERPINF1, STK26, PI3, GADD45B, ATF3, CDKN1A,
SELENBP1, IDS, CCN1, GPX3, TMSB15A, KRT14, SERPINI1, PPP1R16B, NR4A2, MEF2C, PRKCB, ZNF423, H2BC4, CTSL, CD9, MCOLN1, GADD45A, MCTP1, ALB, CTTN, SOX17, LAMP1, FOS, PRR7, NDRG1,
SLC2A3, PRNP, NPIPB3, SERPINB2, CLIC5, ADAMTS1, TSPAN7, WIF1, EGR3, TEK, IGFBP7, TSC22D3, PMAIP1, SCPEP1, ATP6V0B, SFN, IFI30, LDB2, GPM6B, FOSB, CITED2, KDM3A, FASTKD5, AKAP8L, RNF125,
MAP1LC3B, PACSIN3, IER3, ADM, LRP12, DSP, COXFA4L2, IRF8, SOD2, GABARAPL1, MT1M, MYO5A, YWHAZ, SPON1, YPEL5, KCNK1, PPP1R15A, RNF11, CCL18, LHX2, CTSV, KYNU, GPM6A, SAT1, EMX2,
KLF4, TRIB1, BCL6, KLF10, CHERP, ADH1B, KRT23, PTGER4, PDE1A, RND3, JMJD6, SDC2, FERMT2, SOX4, SELENOP, IGFBP3, FABP4, BANK1, VEGFA, WT1, KLHL24, CD36, CXCL8, PDK4, H2BC8,
H2BC21, ENC1, S100A12, TNFAIP3, GSN, H1-2, FN1, KRT6A, MAFB, CCK, AP1S2, ID4, EZR, S100A9, H2AC8, OLFM1, ALDOC, CLU, COX7A1, RIOK3, STK17B, KRT16, GLUL, H2BC12, LGMN,
IRF4, PLEKHB2, FSCN1, CALD1, STK17A

Down-regulated or lower (90):
OLFM4, DKK1, MRPL12, CEACAM1, UBE3C, CCNA2, PAICS, COA3, ASCC3, ERGIC2, LGALS3BP, CPD, MPZL2, PPA2, MBNL2, ELOVL6, IFIT1, CEACAM6, OAS1, OAS3, ARHGEF12, PIP4K2B, BASP1, SF3B3, LRBA,
CDK4, CRK, CLTC, TIAM1, XBP1, FAR2, PLAT, RFC5, FNDC3B, SLC16A3, PPARG, ORMDL2, MYLK, MRPL3, TCF12, TPBG, PTGES, ABCC3, AK2, UMPS, PAPOLA, ABCE1, TSPAN8, POP4, JADE2,
CPA3, SLC7A1, IGFBP4, HPGD, FCGBP, PSMG1, PCYOX1L, TMEM97, SPINT2, SUV39H1, EMG1, SLC2A10, IGKC, ACTG2, RBPMS, SMC4, MRPL17, GPX2, ERBB2, STK10, NIBAN1, GRWD1, TIMM9, ADGRG1, TNFRSF21,
MRPL20, TYMS, TCN1, SPINK1, PTGS2, LAPTM4B, SYNCRIP, SKIC8, IARS1, AGR2, POLE2, TNFSF10, TNS3, JCHAIN, ITGA6
